Organism: Homo sapiens
Source: Harmonizome dataset NIBR DRUG-seq U2OS MoA Box Gene Expression Profiles
Set type: drug perturbation
Association: gene-drug perturbation associations by differential expression of gene following drug perturbation
Measurement: gene expression by RNA-seq

Increased expression (15):
- RPS10-NUDT3 (RPS10-NUDT3 readthrough)
- JPT1 (Jupiter microtubule associated homolog 1)
- RPLP2 (ribosomal protein lateral stalk subunit P2)
- NOC4L (nucleolar complex associated 4 homolog)
- SYNJ2BP-COX16 (SYNJ2BP-COX16 readthrough)
- RPS14 (ribosomal protein S14)
- RPS29 (ribosomal protein S29)
- PPP1CC (protein phosphatase 1 catalytic subunit gamma)
- UQCRQ (ubiquinol-cytochrome c reductase complex III subunit VII)
- RPS12 (ribosomal protein S12)
- CLK4 (CDC like kinase 4)
- CHGA (chromogranin A)
- KLHDC7B (kelch domain containing 7B)
- ARPP19 (cAMP regulated phosphoprotein 19)
- HSP90AB1 (heat shock protein 90 alpha family class B member 1)

Decreased expression (49):
NUTF2, HOOK2, PLK1, DHRS2, FLAD1, RMND5B, ACADVL, NT5C3B, PHF19, FKBP4, SLC61A1, CYREN, DCP1B, RPRD1B, TAFA5, DAZAP1, FLNC, HDGFL3, GTF2F1, TLN2, APBA3, SGSM2, MAPK8IP1, PARP12, SRPK2,
PKM, PHGDH, MARCKSL1, TECR, SMYD5, TRIM28, MMP24OS, LANCL2, GSN, USP22, HSF1, UBL4A, TK1, PPP1R14B, GNG5, TOR4A, UAP1L1, SAC3D1, GRINA, TBC1D16, CLDN15, ARHGEF18, COPG1, HMX2

Set: AD-15-VR38_0.01uM
Dose=0.01uM, (2S,4R)-N-[(2S)-6-amino-1-(1,3-benzoxazol-2-yl)-1-oxohexan-2-yl]-4-[(4-chlorophenyl)methoxy]-1-[2-(5-methyl-2-piperidin-4-yl-1,3-thiazol-4-yl)acetyl]pyrrolidine-2-carboxamide, trypsin inhibitor;Plasma Kallikrein (KLKB1) inhibitor;Prostasin (PRSS8) Inhibitor;Matriptase (ST14) inhibitor targeting PRSS8, ST14 (Novartis, 59014525)
Link: https://pubchem.ncbi.nlm.nih.gov/compound/59014525
